Organism: Homo sapiens
Source: Harmonizome dataset GEO Signatures of Differentially Expressed Genes for Viral Infections
Set type: virus perturbation
Association: gene-virus associations by differential expression of gene following viral infection
Measurement: gene expression by microarray

Increased expression (300):
IRF9, IRF1, EDEM1, EIF2A, TDP2, TAP1, SPRY2, IFI35, GPBP1, HLA-F, WIPI1, SECISBP2, NMI, SQOR, CMPK2, CHMP5, TRIM38, TRIM22, SLC18B1, CCDC73, TDRD7, PNPT1, MT2A, ZNF12, RBCK1,
RPS6KC1, ASAP1, KDM5B, TXNDC15, DNAJB11, MYDGF, NEDD9, CTSS, LRIG3, IRF7, PDIA4, OGFR, LIFR, PSME2, CXCL10, SP100, DNAJB9, TNFAIP3, ISG15, TRIM21, CEBPG, DDX60, SNW1, SP110, NR4A2,
PLAUR, PPRC1, GADD45A, HIP1R, RIGI, SERPINE1, DENND6A, WASHC4, IL4R, WARS1, CLCF1, MLKL, SAMD9L, APOL1, RPL3, APOL6, EMC2, EFNA1, IFIT2, ZC3HAV1, PPA1, ADPRS, NLRC5, CREBRF, OAS1,
N4BP1, JUN, GABARAPL1, SLC71A1, RASSF2, USP15, RNF149, RABAC1, NEDD1, RPS25, TMEM87B, TLE3, KLF4, POC5, LGALS3BP, HLA-C, CCL5, ATF4, CEBPB, KRT81, RPL6, TIPARP, RAB9A, PRKD2, ATF3,
TENT5A, FRS2, FKBP11, IL15RA, EIF3H, ANXA1, RNF19B, RSAD2, BET1, RPL36AP52, UBB, C3, HERPUD1, ARSJ, MX1, DERL2, SHMT2, SNX6, MORC3, BAZ1A, SAMD4A, RPL11, UBE2Z, EIF3D, PPP1R15A,
USP18, NEK7, MYCBP2, GCH1, IFI16, SNRK, HLA-B, MT1H, SAMHD1, BBX, UXT, HSPA6, TMED10, RNMT, GBP1, IFI44L, ELOVL7, RSPRY1, SNHG5, FGF2, PML, GRB10, GADD45B, ITGA2, ZNF14,
MAPK6, TUFT1, PSMB10, UAP1, SLC33A1, DNAJA2, PARP9, IFIT3, BCL10, AZI2, TFPI2, OASL, LAP3, IER2, SECTM1, PRR15, PSMF1, FOXF2, CXCR4, B2M, HIPK3, JAK2, TMEM140, GPHRB, PER1,
HLA-E, SH3GLB1, SPATA2L, PIM1, DSP, SDC4, PUS7, DNAJA1, CCNG1, RBMS2, PLPP5, LOC283278, DNAJB5, HLA-A, TRAF6, RSRC2, MAP3K8, TNFSF10, ZEB2, LOC401317, MCL1, ANGEL2, PIGO, RPS16, IFITM2,
IFIT5, RNF114, PDIA3, IL7, RASA1, BIRC2, PARP6, SAMD9, EGR1, RASGRP3, STX5, SLU7, CDK7, NMRAL2P, GNL3, CD55, PDLIM1, ADAR, PLAAT4, PPP2R2A, PMAIP1, UBC, RNF111, TRIM26, SGMS1,
KLF10, SDF2L1, NAT8B, RPGR, TRIM14, NFIL3, RUSC1, IFITM1, GBP3, FBXO33, YRDC, EFR3A, LGALS8, MAP4K4, MAP3K14, TCF7L2, LIN7B, OPTN, ZNFX1, FBXW5, CD2AP, ZNF805, CAVIN2, CASP7, PLSCR1,
EXT1, PNP, AKR1B1, VEZF1, PSME1, IFIH1, SRXN1, GCA, SLC25A37, ZNF143, CREG1, ZCCHC24, MXD1, SLC25A28, SLK, PUM1, CXorf38, GFPT1, PARP14, NIPSNAP3A, ERP44, DUSP5, WDFY1, LAMP2, LOC100127974,
SEC31A, CXCL3, NOL8, RING1, RRAGC, DYNLT1, DUSP16, SRPK2, C12orf57, ITSN2, AEN, SUPV3L1, DHX58, UBA52, WAC, OGFRL1, GBP2, PDP1, ATP2C1, SDCBP, NR2F1, XBP1, IGSF21, RICTOR, ZCCHC2

Decreased expression (300):
DLEU1, RPL37, SULT2B1, BICC1, PLP2, ALG6, RANBP1, TM4SF18, SLC46A3, EIF2AK1, DUSP14, ZNF436-AS1, MAGEA6, PIGW, TUBA4A, POMP, PTTG1, UBE2E3, ZWINT, FDPS, UBE2Q2, SSX2IP, ODC1, ABCA7, YWHAQ,
AMZ2, CDCA2, CYREN, SCAI, POLR3GL, RHBDD2, AGFG1, SUV39H1, LOC728613, DHX32, POPDC1-AS1, PTPRG, NHP2, BNC2, NPL, STUB1, MYH10, CNIH4, CARMIL3, G6PC3, NUDT5, SGO2, GET1, SAAL1, PLA2G10,
TRIM7, LIAT1, GMCL1, TP53I3, ACBD6, MRPL51, ENO4, RCCD1, MYO5C, OPN3, TMEM98, CFD, MORF4L1, PRDX5, CERK, PACS2, AQP11, TUBB3, GNA12, POLR2J, EDC4, SAPCD2, GSTP1, OIP5, PDZD11,
NRM, ASL, STRN, SCARA5, INO80C, UPF3A, POLE3, NEB, TMEM222, DUT, PRPF40A, TM4SF20, CENPW, STMP1, PCDHA9, GRHPR, DANCR, LIMD1, EME1, TLE2, MKKS, RAB15, MFSD6, AGPAT1, NAP1L1,
MDH2, PCYOX1, EXOSC8, NKX2-5, CHTF8, CREBL2, CDIPT, ZIC2, UROS, RMP64, ACOT8, SEPTIN11, PEBP1, TXN2, TRAK2, MLF2, TOMM20, PFN2, DNM1, USP48, MFF, PNPO, TERF1, PDS5A, LINC01560,
RTN4IP1, USP47, ENOSF1, RRM2B, SOD1, MELK, PTGR1, WDR62, DCXR, PON2, PTDSS1, H2BC12, WWP1, RSAD1, ATP6V0E2, HAL, STRBP, LHX8, HTRA1, UBE2C, BIN1, CRAT, EMC3, RPS4Y1, GOLGA8H,
KIF18B, COX20, PA2G4, POLR2C, TIPRL, NUP155, GBE1, CFAP68, CD24, AK8, RAB11FIP1, CDH24, TRMT112, MANEAL, UCP2, VTI1B, LYPLAL1, STRADB, AKAP6, ANXA13, MTMR12, EIPR1, GSTA4, SUMO1, AASDH,
CNOT1, FBL, CD109, TIMM21, PMF1, FGD4, NDUFB3, ADK, GSS, MTCH1, ABHD2, ARID2, TLCD4, CDKN1B, BIRC6, RAP2A, RAB40B, SKA2, NCS1, RSKR, SLC67A1, UFSP2, ELMO3, FIBP, ITGAE,
ATP5MK, TGOLN2, KIF9, ARRB1, H2AZ2, B3GNT3, ARL6IP5, PFKFB3, IPO7, RPA1, PCMT1, CCDC92, IFT46, TSG101, ACTBL2, TMEM205, F8, APLF, VBP1, DDX55, TTC19, KMT5B, CPPED1, RHOBTB3, UBE2S,
ZNF286A, SLC1A4, CD63, ORMDL2, VPS41, LOC388456, GTF2H2B, GPX3, ARHGEF39, COL5A2, RARS1, TMBIM4, SHOC2, ACO1, KLHL20, USP40, MIS18A, ATP5PD, WNT4, ATP6V0D1, NOTCH1, ERGIC2, TOMM70, MIEN1, PARL,
EBP, SLC25A3, PGAP4, RBM8A, UGDH, TP53INP2, MRPL3, SPECC1, MAD2L2, LOC100131564, C14orf132, LYNX1, PCSK1N, DYNC2I2, MAP3K9, NDUFB10, RAN, CRNDE, BABAM2, ZDHHC9, GLRX5, ZMAT2, ADGRB2, LSG1, DDIT4L,
S100A4, RPL22, URI1, ARHGAP18, LOC642533, THEM6, PPP3CB, PPP1CC, TMTC1, KRT8, HMGN3, SERINC5, MRPS24, CTSF, CXADR, MYO15B, GALNT11, ELOF1, MPLKIP, PHF19, TRAPPC6B, RAB26, E4F1, SMARCE1, ATXN10

Set: hMPV_24Hour_18234263_GSE8961
Study: GSE8961
Link: http://www.ncbi.nlm.nih.gov/geo/query/acc.cgi?acc=GSE8961
